BRD-K36740062_GSK-1070916_PC3_24_h_1.11_um
Homo sapiens, Harmonizome dataset LINCS L1000 CMAP Signatures of Differentially Expressed Genes for Small Molecules

Set type: small molecule perturbation
Association: gene-small molecule associations by differential expression of gene following small molecule perturbation
Measurement: gene expression by L1000 assay

Increased expression (44):
LGALS2, FEZ1, FRZB, TUSC3, CRYAB, EIF5A, PAN2, AMIGO2, CCDC92, CLDN3, ALOX15B, RAB29, CXCL13, PCK1, LOC100505650, CALM1, GRN, TRIP6, VDAC1, GPM6A, ATP2B1, ADIRF, ATP8A1, PPA1, RTN1,
POLG2, CIRBP, MT1F, NRCAM, CTBS, H2BC5, EPN2, XYLT1, CCNG2, CAV1, HEATR1, NLGN4X, TARBP1, BASP1, GNMT, FHL1, SLC38A1, ZIC1, PHLDA2

Decreased expression (43):
- 1060P11.3
- ALB (albumin)
- ALDH1A1 (aldehyde dehydrogenase 1 family member A1)
- ALDH3A1 (aldehyde dehydrogenase 3 family member A1)
- ASPN (asporin)
- ATP1A1 (ATPase Na+/K+ transporting subunit alpha 1)
- BCAT1 (branched chain amino acid transaminase 1)
- BTBD3 (BTB domain containing 3)
- CALM3 (calmodulin 3)
- CDK4 (cyclin dependent kinase 4)
- CXCL8 (C-X-C motif chemokine ligand 8)
- DLK1 (delta like non-canonical Notch ligand 1)
- FGG (fibrinogen gamma chain)
- GCH1 (GTP cyclohydrolase 1)
- GLI2 (GLI family zinc finger 2)
- GPRC5A (G protein-coupled receptor class C group 5 member A)
- H1-0 (H1.0 linker histone)
- HOPX (HOP homeobox)
- HP (haptoglobin)
- IDH2 (isocitrate dehydrogenase (NADP(+)) 2)
- IFI16 (interferon gamma inducible protein 16)
- LAPTM4B (lysosomal protein transmembrane 4 beta)
- LUM (lumican)
- MAPKAPK3 (MAPK activated protein kinase 3)
- MGP (matrix Gla protein)
- MTUS1 (microtubule associated scaffold protein 1)
- MXRA5 (matrix remodeling associated 5)
- NIBAN1 (niban apoptosis regulator 1)
- NSDHL (NAD(P) dependent 3-beta-hydroxysteroid dehydrogenase NSDHL)
- PACSIN3 (protein kinase C and casein kinase substrate in neurons 3)
- PDLIM1 (PDZ and LIM domain 1)
- POSTN (periostin)
- PTGES (prostaglandin E synthase)
- RAD23B (RAD23 nucleotide excision repair protein B)
- RBP1 (retinol binding protein 1)
- SELENOP (selenoprotein P)
- SFRP1 (secreted frizzled related protein 1)
- SMAD1 (SMAD family member 1)
- SMARCC1 (SWI/SNF related BAF chromatin remodeling complex subunit C1)
- SMCO4 (single-pass membrane protein with coiled-coil domains 4)
- TCIM (transcriptional and immune response regulator)
- TMEM123 (transmembrane protein 123)
- UBE2E3 (ubiquitin conjugating enzyme E2 E3)
